# GSE92457_7_v_8_ethanol_mouse

Organism: Mus musculus (genes given as human orthologs)
Source: Harmonizome dataset RummaGEO Drug Perturbation Signatures
Set type: drug perturbation
Association: gene-drug perturbation associations by differential expression of gene following drug perturbation
Measurement: gene expression by RNA-seq

2 c th strain c57bl/6j brain region prefrontal cortex control (water) total homogenate vs 2 e strain c57bl/6j brain region prefrontal cortex ethanol astrocyte (RummaGEO, )

Increased expression (1390):
STARD13, CD68, PCDH18, NRROS, SEC14L5, PIK3R5, PNRC1, PLLP, PLEKHG3, CD84, SGK1, TMEM109, SGPL1, IRF5, SOS2, PLEKHO2, SLC27A1, HPS3, LPXN, RBM39, LIPA, MAP3K1, GARRE1, TENT5A, GAL3ST4,
TIPE2, CD9, CHDH, PFKFB3, TRIM25, P2RX4, RNF7, ALS2CL, NHLRC2, MAP3K14, TAGLN2, OLFML3, TNFSF18, MGAT4A, CERK, LAMP1, BTG1, SYNE2, ERMP1, ETS1, GNA13, SPTY2D1, RASA3, SUPT20H, ARAP1,
COL4A1, ZNF532, TXNIP, FAM53B, HELZ2, TMEM119, IRAG1, RNF19B, FAH, SLC44A2, SPECC1, SH3BP2, APBB1IP, PARP4, ESAM, ICOSLG, SLC22A8, STAT5A, MEPCE, KCNK13, ZNF691, TICAM2, LPAR6, PREX1, TNFAIP8,
LACC1, RASL12, TIPARP, TLE3, WASF2, HERC4, NFATC1, MERTK, ARHGEF1, MYD88, MCMBP, ABCD1, MYLIP, MEGF10, KAT6A, PHLDB2, LRCH4, FYB1, GPAM, CSF1, TGIF2, CREB3L2, SLAIN1, PADI2, PEPD,
TOPORS, SCAF11, KANSL1L, P2RX7, RHOQ, CRTC2, OSBPL11, CYBC1, LRP5, GNA12, PARP9, SMARCD2, WDR91, SERINC3, GNAI3, TMC7, FOXC1, MAP4K5, CTSA, BMP2K, SLC19A1, RESF1, SERTAD1, ARHGAP30, BCO2,
PLXNB1, ACKR3, FHOD1, GPR157, UNC5B, GPR37, TRA2B, LAG3, SEPTIN10, LAMC3, RIF1, TREM2, IER3, TMEM204, ZBTB39, GMNN, GUSB, REM1, SMPD2, MIDEAS, HMCN1, VSIR, PLK3, CCRL2, LYN,
SLC8B1, LATS2, CHD4, SH3GLB1, RNF141, PIP4K2A, TSPAN2, ZNF221, PLAAT3, CTNNA1, ELOVL1, HDAC1, PLD1, CHD1, RBM7, LIPE, BNIP3L, GPR155, ASPN, SEPTIN4, CLCN5, REL, KIAA0040, RASAL3, NPC1,
HFE, GOLM1, RHOBTB1, ENTPD1, C1orf162, PALD1, TRIM26, SNX20, UBA7, CCP110, PLXDC2, ZDHHC20, PRCP, MAG, IFNAR2, TASL, CEP68, CSK, MYC, EGR1, FOXF2, ZNF217, TLR9, PARP8, CYP27A1,
MAPKAPK3, SYPL1, TGFB1, CPT1A, PHYKPL, STING1, PLA2G15, MPG, TNS2, ALKBH5, FGD2, LBH, EDEM2, USP54, PCNA, CHRDL1, PIM1, GGTA1, TMEM176A, CDH23, HSD17B4, PROX1, CNTRL, MED12, PIK3C2B,
ITPRIPL1, MYBPC3, PLXNB3, CAPN3, HOMER3, QKI, TMED5, LDLRAD3, PITPNC1, CCDC50, NFKB2, BTK, IFNAR1, TMEM278, PTMA, TMEM86A, ATAD2B, GNS, ZSCAN29, TOR4A, SPHK2, MAST4, TNIP2, CP, EMCN,
ITPRID2, TPP1, KLF2, ANLN, ATL3, AXL, BRIP1, S1PR3, MORC3, MFGE8, CTSS, DAGLB, SNX18, SEPTIN2, PRKCD, ADAMTSL4, FKBP15, IL21R, FRMD8, SIPA1, P2RY14, CRYAB, PICALM, MBOAT1, LYL1,
CARD19, JAG1, KIAA1958, SCARB2, NEURL3, PRMT2IP, SMOX, C3AR1, ABHD15, NCKAP1L, NAGLU, RGCC, EVI2A, FGFR3, NCF4, HPS4, JUND, STARD3, ZNF592, IL1B, PRKX, SMURF2, IFFO1, ITIH3, IL33,
BTG2, SLC12A2, CARD9, HHIP, GNA15, HEG1, ERBIN, CMTM3, FLCN, TFEB, DDX3X, EHD4, ARAP3, ENPEP, BMF, DOCK5, DOCK2, SLC46A3, NFAM1, MYL9, TGFBR1, VAV2, CD37, KDM6A, SLC3A2,
CFH, CDC42EP1, ARL5C, DNAJC3, EFCAB14, KDM3B, BIN2, THSD1, RASSF4, SWAP70, ARPC1B, PRKAB1, FZD2, MAP2K3, DNAJA1, LCP1, GLTP, FCHSD2, OSTF1, PROS1, SKAP2, CD300A, TMEM144, LGALS8, HEXIM1,
MID1IP1, PTH1R, FRYL, TBC1D15, FLT1, SLC9A9, ADRB2, ARID5A, GPRC5C, MFNG, ERAP1, SEMA6A, RAD9A, CGAS, LHFPL2, HPGD, SLC38A11, LRRC3, TSC22D2, ATP2A3, STARD9, HNRNPH1, TRIOBP, SNX29, TP53BP2,
OSER1, BIN1, KIF13A, NIPAL4, ST18, GPBP1L1, ITPRIPL2, CNP, HPN, ACSS1, CMTM7, NES, PTBP3, CAPZA1, RASGRP3, RHBDF1, NOTCH1, IL18, B2M, STAT6, AGPS, RBPMS, PPP1R10, CHD2, MAN2B2,
MTMR2, HVCN1, ABL1, NTN1, EGFR, LCP2, IER2, KANK2, PLAU, GALNT1, TNS3, MOB3C, DPY19L4, SLC26A1, SLC5A11, PNPLA2, PPCDC, TBC1D14, CLMN, EBI3, CBFB, M6PR, TGM2, IDUA, SFT2D1,
LY86, CSF3R, OSM, RFFL, IKZF1, SLC13A5, SALL3, LRRK1, FRMD4A, DENND2B, GAB1, SH2B3, ITGB5, PFKFB4, SNX33, TLR2, TTC28, SPI1, MICAL1, SS18, IRF8, COQ10B, WDFY2, ABHD17B, CTTNBP2NL,
ZSWIM4, PHC2, INSIG1, MYRF, PDE3B, TGFBRAP1, ABCC3, SOCS6, PLOD1, C1QC, BCL2L11, EHD2, SGSH, NOD1, ADAMTS1, SYK, DUSP1, PDCD6IP, RHOG, WLS, RAP1B, ATF7, GPR84, SLC29A3, IL10RA,
SIK1, FLII, SRSF3, HSPB1, P2RY6, JUNB, SPARC, TUT7, SUSD6, NHERF1, HMOX1, CASKIN2, EGFLAM, KCNK6, MAP3K8, TRAM1, NAGPA, DAAM1, MAML1, TPM3, ZFHX3, PARVG, KMT2C, PDGFB, PTGS1,
SLC38A12, WIPF1, FCRL2, SKIL, FCHO2, DAAM2, CCDC86, TLR4, GPER1, REEP3, FOS, LAMA2, ODC1, MVP, CCDC117, EPB41L2, ERBB3, LAMP2, ATP1B3, ANPEP, FMNL3, FBRSL1, PAK2, EEF2K, MAN2B1,
GGT5, COL27A1, PLA2G4A, SLC2A5, TPM4, ST3GAL4, RIN3, ACTB, MAML2, DOCK10, SBNO2, FAM107B, FZD6, PKN1, FGFR2, GLI3, SETD2, CILK1, SHC1, ARHGAP23, UAP1L1, B4GALT1, RAB3IL1, NTSR2, CEBPD,
EPC1, IL16, AKAP12, SLC1A5, PGCKA1, RAB27A, ARHGAP17, PLCE1, RHOB, ADGRF5, HTRA1, DIP2A, LGALS3BP, LAPTM5, NPC2, LFNG, CCN1, SYNGR2, NFKBIB, SIRT1, CBS, DIP2B, ALPK1, ABCA2, NUAK2,
SFT2D2, TCN2, ZEB2, TRIM47, CD82, TBC1D2B, ZC3H10, CPD, RHOA, PNRC2, COTL1, MOB3A, VEZF1, BCL3, PTAFR, RNF13, UTRN, CTSZ, ARSK, SPPL2A, CEP97, GATM, GGT1, CD164, CASP8,
RSU1, NCKAP5L, CSRNP1, MYO1G, RAP1A, TMEM39A, TAF7, NBAS, STK17B, ZC3HAV1, ERMN, LRIG3, NFKBID, SLC44A1, LPCAT3, ZFP36, PXN, EOGT, MCAM, FOXN3, TMEM88, RIPK1, RB1, TMBIM1, TMOD3,
ARRDC3, EIF4A1, LIMD1, NINJ1, VTN, EFHD1, USP6NL, MALT1, MYO18B, ACCS, EIF5, SIRT2, MOB3B, ZC3H12A, CMKLR1, GJA4, GCH1, HEPACAM, ACAP2, CDK2, FCGR1A, COXFA4L2, LAMA5, CD248, MTMR14,
TRIM36, SLC4A2, RC3H1, ART3, SLC15A2, TEC, CTNS, RAB43, TEAD3, TBC1D5, RHBDF2, ZNF710, ABHD5, PPP2R3A, ARMC5, HAPLN2, SH3TC1, GLUL, PAG1, TLCD1, ARSG, CTDSP1, SENP1, FRMD4B, TMED7,
FES, PPP4C, OAF, RNH1, TMEM63A, MLXIP, ZBTB7B, ANKFY1, CCNL1, LAMC1, AKAP13, ZFP36L2, GXYLT1, TFE3, ECM2, RELB, OTULINL, NFKBIA, ZFAND6, EVA1A, CREB5, EDEM1, KCNE4, P4HB, RAB20,
KLF4, TMC6, MYO1F, REST, ATP13A4, DHRS3, CA2, RASGEF1B, SIAH2, SRSF2, NR4A1, JAK2, FHL3, FNIP2, RPS6KA1, MYO1C, CYB561A3, PTPRB, GALNT6, ZBTB10, ADAMTSL1, DSE, GPR108, USP25, TSC22D3,
ANO1, CECR2, CLN5, GPLD1, TCF12, PHLDB1, CLN3, HEYL, PLD4, PARP10, NFAT5, NHLRC3, IVNS1ABP, FNBP1, TAP2, ADGRE5, WDR81, KIAA1755, PKN2, TOR1AIP2, THEMIS2, ZNF467, DNAAF9, SLCO1C1, WRN,
ITGA6, BIRC2, IL4R, VAMP3, PEAR1, IL13RA1, RP2, SNX5, LDLRAP1, HK3, DENND1C, RGMA, KCTD12, LGMN, HEATR5A, PDP2, ARHGAP45, HHEX, MYORG, UNC13D, ENPP4, TNPO1, CLK1, PLEKHH2, NASP,
EDNRA, THADA, MICALL1, CALD1, IER5, CTSC, NLRP1, CEBPA, DAB2, VANGL1, LPP, AGMO, LAMA4, CYTH3, SLC39A12, RALGDS, PLEKHG2, PACC1, LY9, RGS1, MAP3K3, RRAD, DLL4, LRBA, RALB,
SLC7A10, IFI30, CYTH4, CMTM6, DDIT3, FURIN, ELF2, SNX8, ABCA1, CD33, ADAP2, TIFA, ARF6, CRLF3, DESI1, NOS3, FAM91A1, RASA4, NR2F2, PIK3AP1, RENBP, SLC35B2, JUN, ITCH, MFSD2A,
RGS10, UBN1, HNRNPF, TNS1, TMPO, TTYH2, HBP1, MYLK, SOX10, TRH, EIF4G2, ITGAM, CGNL1, SUSD3, CDK6, KDM3A, SGCE, PLA1A, GPR146, CD83, NKX6-2, EVI2B, IQGAP1, UGT8, LRCH3,
NOTCH2, TBX2, KIAA0930, GSAP, HSPA1A, SPRY1, GRIN2C, GLMP, ZNF292, PSAT1, RAB31, EPHA2, SOD3, P3H2, CCDC141, NFKB1, BCL6, ZBTB2, KCNJ8, VCAM1, BAZ1A, PLP1, YTHDC1, PAPSS1, UPK1B,
TJP2, TP53, PLAT, GPR183, BAG3, RYK, MSN, ELF1, MYO1D, PTPRC, CREG1, EML3, PLD2, SELENOP, ELF4, LTBR, PMAIP1, TGFBR2, DOK1, TPCN1, DOCK8, RUNX1, IL10RB, GRM3, RHOH,
STAT3, TNFRSF1B, COLEC12, DNAJB1, CTSL, NAGA, PIK3C2A, TBX3, NFKBIE, MTUS1, UCP2, RCBTB2, STAB1, FERMT3, ANGPTL2, LIMS1, DUSP16, SASH3, PPP1R18, CYP20A1, PLEKHG1, TGIF1, TSPAN14, KLHL6, GPR34,
PIK3CD, PSD4, PRPS2, SLC2A1, WSB1, HIC1, APOLD1, SECISBP2L, RIN2, SEC16A, AKNA, TYROBP, LAP3, PTBP1, TUBA1C, MAP3K11, HCLS1, VASP, S1PR4, RNASE4, MINDY1, SPART, MMP14, DOCK1, PLGRKT,
PIK3R1, FERMT2, KLF11, NOTCH3, ARFIP1, NCOA3, ABI3, TMEM87A, NCOA4, DAPP1, DCLRE1C, IGFBP7, CTBP2, SEMA4B, HCK, TYK2, GNG11, PABPC1, PLS1, ANKRD13A, ASAH1, SAMHD1, APOBEC3H, ANKRD44, PPP1R15A,
RNPEPL1, RGS5, RGS3, ESYT1, MTMR10, RELA, FGD3, ATF4, TCIRG1, EBF1, RAPGEF3, RCBTB1, SUN2, TENT5C, SEMA6D, RGL2, GARIN4, RASSF2, CYBA, DNASE2, FCGRT, ANKRD28, STXBP3, PERP, ATP13A5,
ADGRE1, SRGAP2, SLC37A2, TMEM176B, NIPBL, ATF3, SNAP23, TJP1, GSDMD, TNFAIP3, HSD17B11, RASSF1, NUMA1, PLCG2, SDE2, SSH2, ENTPD2, GNL3, CA14, TLN1, LITAF, DDX5, HSPA5, PAN3, LGALS9,
TICAM1, ATP11A, KHNYN, ITGA1, CLN8, IRAK2, TNFRSF11A, STAG2, IL17RA, NDRG1, GAMT, CORO1B, ERRFI1, NPEPL1, SNX6, TBXAS1, OSMR, ELOVL5, HPGDS, SNX1, SERPINH1, WASHC2C, CEP85L, ALOX5AP, TAP1,
MACF1, HIGD1B, PLEKHO1, CX3CR1, MTDH, MCL1, HAVCR2, PIGA, WIPI1, ST3GAL6, XPO6, ADCY7, IFRD1, MAT2A, SLC11A1, JMJD1C, SMAD7, WAS, ELOA, ATP7B, DNM2, RRBP1, TOB2, INPPL1, COBLL1,
LIMA1, SOCS3, OTUD7B, NCF1, SALL1, SLC12A9, SEC11C, ARHGAP29, TAL1, MAGT1, SMO, MAPKAPK2, ITPKC, NUCB1, ARHGEF10, SLC38A2, FRRS1, AMOTL2, TNFAIP1, CD86, PEX5L, SLC71A2, GLA, IRF2BP2, PPFIBP2,
SCAMP2, MGME1, ICAM1, ITGA9, ZC3H11A, MAF, CEP152, BCL10, ZNF740, RDX, ACE2, TXLNA, PGD, PTCH1, SLC16A1, IRF1, IL1A, TLR7, TNXB, SPATA13, TSC22D4, PER1, CHD7, IQCN, TGFA,
BCAM, F13A1, VAV1, VCL, C1QA, S1PR1, HNRNPA2B1, RNF213, ARHGEF40, LPCAT2, ITGB2, SMTN, MAP3K20, ARHGAP31, MCUR1, GLI2, CSPG4, FTL, TOB1, CSF2RB, CNTN2, AHNAK, H6PD, GMIP, CHST3,
CLIC1, ADGRG1, CYFIP1, HEXB, C1QB, SLC15A3, EDIL3, GATAD2A, SLC35F6, CYSLTR1, MKNK1, P2RY13, ASPA, SLC15A4, ANXA3, NLRP3, DOCK6, ARHGAP19, SRGN, ITPR2, MEX3C, MAFB, PCF11, MON2, PLEKHH1,
BCAN, IL1RAP, TMCC3, RCSD1, PIK3CG, HERPUD1, C21orf91, TLR3, LAMA3, DENND4A, SOAT1, TFPI, EPAS1, HCAR2, IL6R, BFAR, DNAJB2, CSRP1, F11R, GADD45B, MANBA, CTDSP2, CCDC93, PLOD3, PARP12,
PACS2, TNFRSF1A, TET1, FOSB, TAB2, GAREM2, ITGB1, ARHGDIB, DAZAP2, CD14, SELPLG, SLC40A1, MKNK2, ERF, GJC3, LRRC25, USP24, PEDS1, GDF15, CD151, PLEK, TAGAP, PDE4C, HES1, SNED1,
CD53, SERPINE1, CPNE3, HK2, NFE2L2, GRN, ORAI1, PLXNB2, PNP, KDR, PIEZO1, COL11A2, FBRS, ENG, PLCL1, JMJD6, ARHGAP27, ST6GAL1, ADIPOR1, ZFP36L1, MYH9, MAVS, RPS27A, TMEM123, PDE4B,
TRPM7, NKAIN1, ARHGEF6, CDKN1B, CTSD, DENND4C, TSPAN15, PRRG1, HSPG2, ADAM17, SCARF1, MBNL1, SLC30A10, CDC42EP4, INPP5D, SEMA4D, PHGDH, HEXA, PHYHD1, ZNF496, APOBEC1, ABCC9, IL6ST, CEBPB, FOLH1,
CTSB, SNX30, LMTK1, SLC16A12, ADORA3, TTC7A, MLPH, SON, ZFAND5, CNDP2, TPRN, SLC38A3, CTSH, KMT2E, SZRD1, MOB1A, WNK1, TRAF6, MLXIPL, CERS2, PPP1R15B, PMP22, NBEAL2, GNAI2, WDFY4,
MAFK, IFNGR1, APPL2, PECAM1, TEP1, GPT, TBC1D10A, ITM2B, OPALIN, TPST2, PHLPP1, PDE8A, ARHGEF19, AIM2, SLC12A4, BRD2, CROT, NID1, UNC93B1, INSC, PIM3, ABCA9, JAM3, PDGFRB, H3-3B,
CRYBB1, PTPN6, MTCL2, NAALAD2, FA2H, GIT2, FILIP1L, NXF1, CLASP2, CFLAR, CEP350, ARHGAP4, KLF3, TAPBP, KMT5C, JPT2, SCPEP1, KDM6B, SERINC5, TOR1AIP1, FCER1G, CCDC88B, PRKD3, NFYA, CSF1R,
MAN1C1, LBR, SLC25A45, NR3C1, CD81, PTPN1, C5AR1, SORBS3, VEGFA, LGI3, P2RY12, PNPLA7, KLF6, ITGA5, CPM, ZFYVE26, PRPSAP1, SLCO2B1, NFATC3, MIDN, PHF23, ADAM10, LRP6, AFF1, PATL1,
PRR5L, SP1, NCF2, ENPP2, TBXA2R, PTP4A1, OSBPL7, ZNRF2, NFKBIZ, CD2AP, CHN2, KAT2B, FLI1, JUP, C1orf198

Decreased expression (1130):
AAK1, ABCG4, ABHD17A, ABHD8, ABI2, ABLIM2, ABLIM3, ABR, ACAP3, ACO2, ACTL6B, ACTN1, ACTR1B, ACTR3B, ACVR1B, ADAM11, ADAM22, ADAM23, ADAR, ADARB1, ADCY2, ADD2, ADGRB1, ADGRB2, ADGRB3,
ADGRL1, ADGRL3, AFF3, AGAP2, AGAP3, AGGF1, AGTPBP1, AHI1, AHNAK2, AJAP1, AJM1, AKAIN1, AKAP11, AKAP5, AKAP6, AKT3, AKTIP, ALKAL2, AMPH, ANAPC2, ANK1, ANK3, ANKRD33B, ANKRD45, ANKS1B,
AP1AR, AP1S1, AP2A1, AP2A2, AP2B1, AP2M1, AP3B2, AP3M2, APBA1, APBA2, ARC, ARF3, ARHGAP20, ARHGAP33, ARHGAP35, ARHGAP44, ARHGEF25, ARHGEF3, ARHGEF4, ARHGEF7, ARHGEF9, ARK2C, ARMCX4, ARMH4, ARPP19,
ARPP21, ARRB1, ARRB2, ARSI, ASIC1, ASIC2, ASNS, ASPHD2, ASPNAT, ASTN1, ATCAY, ATL1, ATP13A2, ATP1A3, ATP1B1, ATP2A2, ATP2B1, ATP2B2, ATP2B3, ATP2B4, ATP5F1D, ATP5IF1, ATP6V0A1, ATP6V0E2, ATP6V1B2,
ATP6V1D, ATP6V1G2, ATP6V1H, ATP8B2, ATP9A, ATRNL1, ATXN1, ATXN7L3, AUTS2, AZIN2, B3GAT1, B4GALNT1, B4GALNT4, B4GALT2, B4GALT6, BAIAP2, BAP1, BBS1, BCL11A, BEGAIN, BEX2, BHLHA9, BICDL1, BLTP3B, BMERB1,
BRI3BP, BRINP1, BRINP2, BRSK1, BRSK2, BSN, BTBD1, BTBD8, C14orf132, C1orf21, C1orf94, C1QL3, C1QTNF4, C2CD2L, C2orf81, C4orf50, C8orf90, CA11, CABP1, CACNA1A, CACNA1B, CACNA1E, CACNA1G, CACNA1I, CACNA2D1,
CACNB1, CACNB2, CACNB3, CACNB4, CACNG6, CACNG7, CACNG8, CADM3, CADPS, CALM1, CALM2, CALM3, CALN1, CAMK2B, CAMKK2, CAMKV, CAMSAP3, CAMTA1, CAP2, CAPN1, CASTOR2, CBARP, CBX6, CCDC149, CCDC188,
CCDC38, CCDC85B, CCDC85C, CCDC87, CCDC92, CCL19, CCL27, CD200, CDHR2, CDK14, CDK16, CDK17, CDK5R1, CDK5R2, CDKL5, CDS2, CDSN, CELF2, CELF3, CELF4, CELF5, CELSR2, CEND1, CENPB, CEP170B,
CEP19, CERS6, CHD3, CHD5, CHGA, CHN1, CHPF, CHRD, CHRM1, CHRNB2, CHST1, CINP, CIT, CLASP1, CLSTN1, CLSTN3, CMIP, CMTM4, CMTR1, CNGA4, CNIH2, CNKSR2, CNNM1, CNTN1, CNTNAP1,
CNTNAP2, CNTNAP3, COL25A1, COPG1, COX4I1, COX5B, COX6A1, COX6B1, COX6C, COX8A, COXFA4, CPLX1, CPLX2, CPNE5, CPT1C, CREG2, CRHBP, CRMP1, CRTC1, CSMD2, CSNK1G2, CSTF2, CTNNA2, CTNND2, CTTNBP2,
CTXN1, CTXN2, CWH43, CX3CL1, CYB561, CYFIP2, CYLD, CYP19A1, CYP27B1, CYP46A1, CYRIA, DACT3, DAPK1, DBN1, DCAF7, DCLK3, DCTN1, DCUN1D4, DDX24, DDX25, DGKB, DGKE, DGKH, DGKZ, DIO3,
DIP2C, DIPK1B, DIRAS1, DISP2, DLEU7, DLG3, DLG4, DLGAP1, DLGAP2, DLGAP3, DLGAP4, DMC1, DMRT2, DMTN, DMXL2, DNAJB5, DNAJC27, DNAJC5, DNAJC6, DNAL1, DNM1, DNM1L, DOCK3, DOK6, DPF1,
DPP10, DPP6, DPYSL4, DROSHA, DRP2, DSC2, DTX1, DUSP8, DYNC1I1, DYNLL2, DZANK1, DZIP1, DZIP3, EEF1A2, EGR3, ELAPOR1, ELFN1, ELFN2, ELK1, ELOVL4, ENO2, ENPP5, ENTREP2, ENTREP3, EPB41L1,
EPHA5, EPN1, EPYC, ERC2, ERGIC1, ERICH3, ETNK1, EXOC2, EXTL1, EXTL2, F12, FAAH, FAIM2, FAM131A, FAM131C, FAM135B, FAM169A, FAM171A2, FAM174B, FAM219A, FAM234B, FAM78B, FAM81A, FAM8A1, FAT3,
FAXC, FBXL16, FBXL18, FBXL19, FBXL2, FBXO31, FBXO34, FBXO41, FBXW7, FEM1B, FGF12, FGF13, FHIP1B, FKBP3, FLOT2, FLYWCH1, FNDC10, FRMPD3, FRRS1L, FZD3, G3BP2, GABARAPL1, GABBR1, GABRA1, GABRA4,
GABRB3, GABRG2, GABRQ, GAD1, GAL3ST3, GAS2L1, GAS7, GBA2, GDAP1, GDAP1L1, GFOD1, GGT7, GHITM, GIT1, GJD2, GLDN, GNAS, GNB1, GNB5, GNG3, GNL1, GNL3L, GOLGA7B, GOLM2, GOT1,
GOT2, GPM6A, GPR12, GPR137, GPR158, GPR162, GPR22, GPR27, GPR61, GPR85, GPRASP1, GPRIN1, GRAMD1B, GRIA1, GRIA2, GRIA3, GRIA4, GRID1, GRIK2, GRIK5, GRIN1, GRIN2B, GRIN2D, GRM1, GRM5,
GSG1L, H1-10, HABP4, HAP1, HAPLN4, HCRTR1, HDGFL3, HECTD4, HERC3, HIPK4, HIVEP2, HK1, HOMER1, HOMER2, HOOK1, HPCA, HPCAL4, HRAS, HSPA12A, HTR1F, HTR3A, HTR4, ICA1, ICAM5, IDH3A,
IDS, IGSF8, IGSF9B, ILDR2, ILRUN, IMPDH1, INPP4A, INSYN1, IQSEC2, IQSEC3, IRGQ, ITFG1, ITGBL1, ITPKA, ITPR1, ITPRID1, ITSN1, JAKMIP1, JOSD1, JPH3, JPH4, KALRN, KBTBD11, KCNAB2, KCNB1,
KCNC1, KCNC3, KCNC4, KCND2, KCND3, KCNF1, KCNG3, KCNH2, KCNH3, KCNH8, KCNJ11, KCNJ3, KCNMA1, KCNMB2, KCNQ2, KCNQ3, KCNT1, KCTD17, KIAA0513, KIAA1549, KIF17, KIF1A, KIF3A, KIF3C, KIF5A,
KIF5B, KIF5C, KIFAP3, KIFC2, KLC1, KLC2, KLF14, KLHL22, KLHL3, KLHL34, KRT73, L1CAM, LANCL1, LARGE1, LCT, LDOC1, LGI1, LGI2, LHFPL4, LIN7B, LINGO1, LMTK2, LMTK3, LNX1, LOC728392,
LONRF2, LPCAT4, LRATD1, LRFN1, LRP11, LRP3, LRRC24, LRRC26, LRRC4C, LRRC7, LRRC73, LRRN2, LRRTM1, LRRTM3, LY6H, LYNX1, LYRM9, LZTR1, LZTS1, LZTS3, MACROD2, MADD, MAGED1, MAGEE1, MANEAL,
MAP1A, MAP1B, MAP2, MAP3K10, MAP3K12, MAP3K13, MAP6, MAP7D2, MAP9, MAPK1, MAPK10, MAPK11, MAPK8IP2, MAPK9, MAPRE3, MARK1, MAST1, MAST2, MATK, MATR3, MBOAT7, MCF2L, MDH1, ME3, MEAF6,
MED14, MED24, MEGF8, MEIS2, MFN2, MIB1, MIGA1, MLLT11, MLLT6, MMD, MMP17, MN1, MORN4, MPP2, MPP3, MPPED1, MPRIP, MPV17L, MRTFB, MTCH1, MTCL1, MTCL3, MTFP1, MTMR7, MTURN,
MYEF2, MYH10, MYO5A, MYT1L, NALCN, NALF1, NAP1L1, NAP1L5, NAPB, NAPG, NAT14, NBEA, NCDN, NCEH1, NCKAP1, NCS1, NDFIP1, NDRG3, NDRG4, NDUFA13, NDUFB8, NDUFB9, NECAP1, NEDD4L, NEFL,
NEFM, NEGR1, NELL2, NETO1, NEURL1, NEURL1B, NEXMIF, NFE2L1, NGEF, NICN1, NIPSNAP1, NKIRAS1, NLGN2, NLGN3, NLK, NMNAT2, NMT2, NOL6, NOVA2, NPDC1, NPTN, NPTXR, NPY5R, NRCAM, NRG3,
NRSN1, NRXN2, NRXN3, NSF, NSG1, NSG2, NSMF, NT5C1A, NTM, NTRK3, NUDT3, NUMBL, NUTM1, NYAP1, OCIAD1, OCIAD2, OGDH, OLFM1, OLFM2, OPCML, OSBPL5, OSBPL6, OSCAR, OTUD7A, OXR1,
PACSIN1, PALM, PALM3, PANX2, PARP6, PBX1, PCDH1, PCDHA1, PCDHA5, PCDHAC2, PCDHGC4, PCLO, PCMT1, PCNX2, PCSK1, PCSK1N, PCSK2, PDE2A, PDP1, PDXP, PDZD4, PEBP1, PFKP, PFN2, PGBD5,
PGRMC1, PHACTR1, PHETA2, PHF24, PHYHIP, PI4KA, PIANP, PIGQ, PIK3R2, PINK1, PIP4K2C, PITPNA, PITPNM1, PITPNM2, PITPNM3, PJA1, PJA2, PKHD1L1, PKM, PLCB1, PLCH2, PLD3, PLEC, PLEKHA6, PLEKHB2,
PLEKHG5, PLPP6, PLPPR2, PLXNA2, PLXNC1, PNKD, PNMA8A, PNMA8B, PNMA8C, PODXL2, PPFIA2, PPFIA3, PPM1A, PPM1E, PPM1L, PPP1R12B, PPP1R13B, PPP1R37, PPP1R7, PPP1R9A, PPP1R9B, PPP2R1A, PPP2R2B, PPP2R2C, PPP3CA,
PPP3CB, PPP3R1, PPP4R4, PRDX5, PREPL, PRICKLE2, PRKACA, PRKAG2, PRKAR1A, PRKAR2B, PRKCB, PRKCE, PRKCG, PRKCZ, PRR7, PRRC2B, PRRG3, PRRT1, PRRT3, PRXL2B, PSD, PSD3, PTH2R, PTHLH, PTK2B,
PTPN5, PTPRH, PTPRN, PTPRN2, PTPRS, PTPRT, PURB, PYGO1, R3HDM1, R3HDM2, R3HDM4, RAB11FIP4, RAB15, RAB3A, RAB3C, RAB40B, RAB6A, RAB6B, RABL6, RAD21L1, RAD51AP2, RANGAP1, RAP1GAP2, RAP2B, RAPGEFL1,
RASGEF1A, RASGRF1, RASGRP1, RASL10B, RBFOX1, RBFOX2, RBFOX3, REEP1, REEP2, RELL2, RELN, REPS2, RESP18, RETREG2, RGS11, RGS17, RGS7BP, RHBDD2, RHBDL1, RHOBTB2, RIMBP2, RIMS1, RIMS4, RIN1, RIPOR1,
RIPOR2, RIPPLY2, RNF10, RNF11, RNF112, RNF14, RNF150, RNF157, RNF187, RNF208, RNF217, RNF227, RNFT2, ROBO2, RPS6KL1, RRAGD, RRP1, RTL6, RTN1, RTN3, RUFY3, RUNDC3A, RUSC1, RYR2, SACS,
SAE1, SAMD12, SCAMP1, SCAMP5, SCG5, SCN1A, SCN1B, SCN2A, SCN2B, SCN3A, SCN3B, SCN8A, SCRN1, SCRT1, SEC22C, SEL1L3, SELENOI, SELENOW, SEMA4F, SEMA6B, SEPTIN3, SEPTIN5, SERINC1, SERP2, SERPINI1,
SEZ6L, SFXN3, SGIP1, SGSM2, SGTB, SH2D5, SH3RF1, SH3RF3, SHANK1, SHANK2, SHANK3, SHC2, SHF, SHFL, SHISA7, SIPA1L1, SLC12A5, SLC16A14, SLC17A7, SLC1A1, SLC22A17, SLC24A3, SLC25A14, SLC25A22, SLC25A23,
SLC26A4, SLC27A2, SLC28A1, SLC2A13, SLC2A3, SLC38A1, SLC45A1, SLC4A10, SLC4A3, SLC4A8, SLC6A15, SLC6A17, SLC6A4, SLC8A2, SLCO4C1, SLIT3, SLITRK1, SLITRK3, SLITRK4, SLITRK5, SMARCA1, SMARCC2, SMIM13, SMIM18, SMPD3,
SMS, SNAP47, SNAP91, SNCA, SNCB, SNN, SNPH, SNRPN, SNTG2, SOBP, SOCS5, SOCS7, SOD2, SORBS2, SORCS3, SPATA2L, SPEG, SPHKAP, SPNS1, SPOCK2, SPOP, SPRN, SPRYD3, SPTAN1, SPTB,
SPTBN1, SPTBN2, SPTBN4, SPTSSB, SRCIN1, SRGAP3, SRPK2, SRRM3, SRRM4, SRXN1, SSTR3, SSX2IP, ST3GAL2, ST3GAL5, ST6GALNAC6, ST8SIA5, STAC, STARD10, STAU2, STK32C, STMN2, STMN3, STRBP, STUM, STX1B,
STXBP1, SUDS3, SUGT1, SULT4A1, SV2A, SV2B, SVOP, SYN1, SYN2, SYNGAP1, SYNGR1, SYNGR3, SYNJ1, SYNPO, SYP, SYT1, SYT13, SYT16, SYT3, SYT4, SYT5, SYT7, TACC2, TAFA5, TAS1R1,
TBC1D30, TCAF1, TCEAL7, TCF20, TCF25, TEF, TENM2, TENM4, TESK1, THEM6, THRA, THY1, TLCD3B, TLE5, TLN2, TMCO5A, TMEM121, TMEM121B, TMEM130, TMEM132B, TMEM132D, TMEM151B, TMEM179, TMEM181, TMEM191C,
TMEM198, TMEM240, TMEM25, TMEM271, TMEM38A, TMEM40, TMEM59L, TMEM8B, TMTC1, TNFRSF11B, TNK2, TNNI3K, TNPO2, TNR, TOMM20, TOMM70, TP53I11, TPI1, TPM1, TRAK1, TRAK2, TRANK1, TRERF1, TRIM32, TRIM37,
TRIM44, TRIM46, TRNP1, TRO, TRPV6, TSC22D1, TSPAN13, TSPAN5, TSPOAP1, TSPYL4, TSPYL5, TTBK2, TTC19, TTC3, TTC7B, TUB, TUBB3, TUSC3, UBE2O, UBE2QL1, UBE2V1, UBE3B, UBQLN4, UCHL1, UNC13A,
UNC5A, UNC79, UNC80, UPP2, USP13, USP14, USP20, USP29, USP33, USP46, USP5, VAMP2, VAPB, VDAC1, VGF, VOPP1, VPS41, VSTM2A, VTI1B, VWA5B2, WASF1, WDR13, WDR17, WDR47, WIF1,
WIPF3, WNK3, WNT1, WNT2, WSB2, WSCD2, XIRP2, XKR4, YPEL1, YPEL4, YWHAB, YWHAG, ZBTB32, ZBTB47, ZC3H7B, ZCCHC18, ZDBF2, ZDHHC8, ZFR, ZFR2, ZFYVE28, ZMAT3, ZMIZ2, ZNF106, ZNF365,
ZNF76, ZNF827, ZNRF1, ZRANB2, ZWINT

Study: GSE92457
Link: https://rummageo.com/term-search?q=GSE92457
